# KDR knockdown 96h HEPG2

Organism: Homo sapiens
Source: Enrichr library L1000 Kinase and GPCR Perturbations
Set type: genes differentially expressed after knockdown, knockout, mutation or overexpression of the named gene
Resource: https://clue.io/

Up-regulated or higher (300):
AAK1, AAMDC, ABCA6, ACHE, ADAM22, ADGRE3, ADNP, ADO, ADORA1, ADRA1A, AFDN, AGL, AKAP6, ALX3, AMELX, ANGEL2, ANKRD34C, ANKS1B, APC, ARHGEF15, ASMTL-AS1, ATG12, ATP1B2, ATP2B3, ATP9B,
ATXN3, AZI2, BACH1, BEAN1, C1orf21, C22orf31, C5AR2, CATSPERG, CBLB, CC2D1A, CCAR2, CCDC177, CCDC85B, CDC14A, CDH8, CDK5R2, CDKL5, CDX4, CEP104, CHRNA10, CHRNB3, CHTOP, CLOCK, CPNE6, CRACDL,
CRHR1, CRYBB2P1, CUL3, CYLC1, CYP2A7P1, DBF4B, DCAF15, DDA1, DFFB, DHODH, DHX34, DNAH17, DOC2A, DRD3, DYM, EFR3B, EIF3M, ELAC1, ELP6, EPHA5, EPS15L1, ETV6, EXOG, EXOSC2, F2RL3,
FAM131B, FAM204A, FAM224A, FGF7, FKRP, FLJ13224, FN3K, FRMD1, FRMD4A, FSTL4, GADD45GIP1, GATC, GFRA3, GJA5, GLI2, GNAO1, GNG3, GNL3LP1, GPATCH1, GPR173, GPR4, GPR45, GPR75, GRIK1, GRIN2D,
GRK5, GRM7, GSTT4, GUCY1B2, HCG4B, HCN4, HDGFL3, HERC4, HERC6, HR44, HS3ST3B1, HSPA12A, ICA1, IDS, IL10, IL19, IL23A, INPP4A, INSRR, KANSL2, KATNBL1, KCNA10, KCNA4, KCNC1, KCND3,
KCNJ14, KCTD20, KLHL20, KMT2D, KPNA1, LATS1, LCMT2, LCOR, LHCGR, LLPH, LMTK2, LOC100131510, LOC729164, LPAL2, LRRTM4, MAGEB3, MAGEB4, MAGI1, MAML1, MAU2, MBD2, MBL1P, MCAT, MCF2, MFNG,
MMP27, MOCS3, MT3, MT4, MTNR1A, MTUS2, MYCN, MYH15, MYT1, N4BP3, NDUFAF5, NDUFB7, NEU2, NEURL1, NEUROD4, NFATC1, NFKBIB, NGFR, NLRP2, NPFF, NR1H2, NSUN7, NTAQ1, NTF3, NTRK1,
NTRK3, OPN1SW, OR10H1, OR1F2P, OR2H1, OR3A2, OR7C1, ORAI2, PACS1, PARP11, PCBP3, PCDH11X, PCDHA2, PCDHB6, PCDHGA1, PCYT1B, PDE4A, PDE7B, PDX1, PDZD7, PFDN4, PHF24, PKD2L2, PLEKHO2, PLIN2,
POU3F1, POU3F3, PPP4R2, PRDM16, PRKAR1B, PRKN, PRPF38B, PRX, PSG11, PSG2, PSG9, PSMA7, PTCH2, PTPRJ, PVT1, RAB2A, RAB3GAP2, RAB40AL, RAD52, RBBP9, RFX1, RGS11, RNF14, RRN3P1, RRP15,
RS1, RSBN1, RUNX1, S1PR2, S1PR5, SAP30L, SCARB2, SCN10A, SCN11A, SCNN1D, SCRN3, SEC14L3, SF3B2, SFRP5, SLC19A4P, SLC24A2, SMAD4, SMC5, SMG6, SMUG1, SPAM1, SPAST, SPATA1, STEEP1, SUPT7L,
SYN3, SYNJ2, TAGLN3, TBC1D22B, TBCA, TDG, TGS1, TLX2, TLX3, TMC7, TMOD2, TMPRSS5, TNR, TPPP, TRIM3, TSPY1, UBE2B, UBE2W, UBE3A, URB1, VPS53, WIF1, WNT3, WRNIP1, XAB2,
XCR1, XRCC4, XYLB, YIPF4, ZBTB7A, ZFP2, ZFP37, ZNF112, ZNF134, ZNF174, ZNF222, ZNF223, ZNF224, ZNF225, ZNF234, ZNF235, ZNF24, ZNF343, ZNF460, ZNF518A, ZNF613, ZNF614, ZNF764, ZSCAN2, ZXDB

Down-regulated or lower (300):
ABCC3, ACAD10, ACTN4, ADM2, AGFG2, AIFM1, AKAP4, AKR1A1, ANKEF1, AOC4P, AP1B1, APEX1, ARMC7, ASB7, ATAD5, ATP8B2, ATR, ATXN7L1, AVP, B4GALNT1, B4GALT2, B4GALT7, BAIAP2, BAP1, BCL9,
BLOC1S1, BMP1, BRF1, C13ORF41, C1orf50, C3, C6orf47, CACNA2D1, CCDC134, CCDC33, CCDC71, CCDC87, CCR10, CCT5, CEP250, CFAP410, CHAF1B, CHCHD3, CHRNA6, CHST8, CIITA, CLCNKB, CLN6, CMC2, COA7,
COX7A2L, CRCP, CRYBG2, CSNK1G1, DDAH1, DDB1, DDX5, DEXI, DHX58, DIO3, DKFZP434A062, DNAH2, DOC2B, DPAGT1, DRG1, DST, DUS4L, DUSP3, DUX1, DVL2, E2F4, EEF1A1, EEF1G, ENTREP3, EPO,
ERAP2, ESPL1, ESRRA, EXD3, EXOC7, EYA3, F10, FAM182B, FAM86C1P, FASTK, FBXO24, FKBP15, FN3KRP, FTL, GABRR2, GBX1, GDPD2, GLP1R, GLRA1, GNAS, GOLGA8G, GPATCH4, GPR31, GRINA, GRM8,
GRN, GSC2, GSTA3, GUCA1B, HCFC1, HDAC11, HDAC3, HIF1A, HLA-DOA, HMGXB3, HOXC6, HOXD9, HROB, HUNK, HUWE1, IGH, IGHA1, IGHG1, IKBKG, IL17RC, IVL, KCNQ1DN, KCTD2, KDM4A, KDM4C,
KIF24, KIRREL1, KRT19P2, KRTAP5-9, LDB1, LGI2, LIMD1, LINC00474, LOC100128640, LRIT1, LRRC75B, MAL, MAZ, MC1R, MDH2, MED25, MED8, MGAT1, MOSPD3, MRPL49, MS4A5, MTMR12, MTNAP1, MUS81, MVK,
MYOZ3, NAA40, NAGA, NAGLU, NCR1, NECTIN1, NIF3L1, NIN, NKIRAS2, NOP56, NT5DC2, NUBP2, NUDT7, OAZ3, OR12D2, OR2S2, OSBP, OSBPL10, OSGIN1, OTUD7B, P2RX2, PABPC1, PAK4, PAX9, PCYT1A,
PFN1, PGAP2, PGAP6, PGP, PIGO, PITPNM1, POFUT2, PPFIA3, PPP1R12A, PPP1R3A, PPP3CA, PSMC3IP, PSMD2, PSME1, PTGER1, RASSF7, RBM4, RBP3, RCC1L, RCE1, RECQL5, RHBG, RIN1, RINT1, RMND5B,
RNF121, RNF185, RNF40, RPL18, RPL23A, RPL27, RPL30, RPL32, RPL39, RPL4, RPL41, RPL7A, RPL9, RPLP0, RPLP1, RPLP2, RPS12, RPS13, RPS15A, RPS18, RPS19, RPS20, RPS23, RPS24, RPS27,
RPS29, RPS3A, RPS4X, RPS6, RPSA, RUNX2, SCAP, SCGB1D2, SCMH1, SCTR, SDR39U1, SEC24C, SELL, SETD2, SIGMAR1, SLC25A10, SLC2A4, SLC39A1, SLC5A2, SLC6A20, SLC7A5, SMAD9, SMO, SPAG7, SPTBN4,
SQSTM1, SSH3, STUB1, TADA3, TAFAZZIN, TBC1D13, TBK1, TGFBI, THUMPD1, TIMM8A, TINF2, TMPRSS15, TMPRSS4, TNK1, TOLLIP, TPP1, TPSD1, TPT1, TRAPPC8, TRAV8-3, TRGV5, TRIM14, TTC12, TTC27, TUB,
UBE2D4, UCKL1, UNC119, UPK3A, USH1C, USPL1, VEGFB, VPS11, VPS33A, VPS39, WDR59, WDTC1, WNT8B, WSCD2, XPO4, YIF1B, ZBP1, ZBTB14, ZBTB22, ZBTB7C, ZFAND3, ZFYVE9, ZNF207, ZNF384, ZNF76
